# MTARC2

Organism: Homo sapiens
Source: Harmonizome dataset CM4AI KOLF21J CRISPRi Gene Perturbation Atlas
Set type: gene perturbation
Association: gene-gene perturbation associations by differential expression of gene A following perturbation of gene B
Measurement: gene expression by RNA-seq

mitochondrial amidoxime reducing component 2 (NCBI Entrez Gene Database, 54996)

Increased expression (228):
SLC6A1, TNFSF15, MYBPC1, SIRPB2, OR2AG2, PAX7, TYRP1, TUBB8, TNFSF13, GIMAP7, SLC23A3, CCNB3, HORMAD1, SACK1A, SERPINA10, SLC46A3, IGFL2, OR51A7, TMEM176A, MAGEA4, CD160, SLC35G5, HES5, UBE2U, NRROS,
OVCH2, SP6, ETV2, C2orf78, LDHC, ITIH4, LEP, RNASE6, EBI3, ANKRD30B, ATP1A4, ASGR2, ADAMTSL5, SFTPB, ABCG5, RGPD3, DLX4, NPIPA7, ATOH8, CORO6, LGALS4, CPLX1, ASCL1, TEKTL1, LDB3,
CXCL13, HTRA4, DNAAF1, STX11, NBPF10, MYEOV, PCP4L1, TBX10, ABCA9, PNLIPRP2, GPX6, ANKRD42-DT, LOC124904542, GREP1, GLYATL1B, H2BW2, CFAP206, TMEM273, DUSP29, PLPP4, ST6GALNAC2, CNGA4, LRRN4CL, HPR, AMBP,
NXPE4, LTBP2, IL36G, ISM2, CPNE6, SLC22A16, SOX1, RASL10A, OR51B5, KRTAP22-2, DYNAP, HNF1A, DDTL, IL1R1, ALG10B, CELA2A, S100G, CDKN2A, GJD4, TMCO2, TXLNB, NLRP6, P2RY13, FNDC9, TG,
APOH, MORC1, GDPD4, TBPL2, GNG8, TCF21, NLRP14, MC5R, PRRX1, RGR, NGB, ABCA13, CTF1, TMEM132D, CH25H, CDK20, PDZRN4, MLIP, CPA2, TTC16, PKDREJ, MDGA1, KLF1, LRRC15, TCEA3,
CPSF4L, PKHD1L1, PRR35, CPA1, EPX, POTEF, AOC1, THEM6, A1CF, KLK11, SPDYE2B, ANGPTL7, NKX6-3, C1orf105, NAT2, RP1, CNGB1, STOML3, NPY2R, RIIAD1, RGS4, AKR7A3, ZNF534, CTSE, MLC1,
OR14A16, PRSS33, BCL2L15, GRAP2, GRAPL, CIB3, GABRR3, IGFBP5, SNU13, TGIF1, UNC5A, SPATA20, CPNE5, STRADB, GEM, EEF1E1, PQBP1, APOBEC3F, CLDND2, SLC22A31, PHETA2, LOC107985101, CR1, TMEM81, LHX6,
ANKRD61, SAP25, SLC10A4, MUC3A, ZNF227, OAT, DUSP23, HMGA2, SRF, TMEM64, C22orf42, TMEM31, MS4A12, IL18R1, CPSF2, ADGRL2, DIP2B, GPT2, AVIL, TRIM56, SHOC2, ZNF85, TMEM37, CACNB3, SIAE,
ZBTB7B, KIFC1, TEAD4, MOK, PSMD5, TMED1, MOB4, GIGYF1, CYP7B1, RING1, FYRD1, DCLRE1C, PPIL1, EXT1, YPEL2, BZW1, PTPN4, IGFBP6, UBE2Z, UBAC1, SLC24A3, TIMM23B, ZNF736, COL1A2, MROH8,
TXNDC12, PLXNA3, SPAST

Decreased expression (83):
FRS3, CCDC74B, GIPR, PCSK4, FAM110D, PCDH9, MAP1LC3C, PODNL1, EFHB, FER1L6, CCDC152, SPINK13, PROB1, AHSG, FAM86B2, PSD2, MYL7, PDE1B, TMEM61, RGS22, SMIM47, SAXO4, FAM131C, PNMA8B, OTOA,
ART4, TF, TEX11, SERPINI2, BEAN1, NMT1, CHD9, TBX19, RABAC1, PLEKHA4, FERMT2, SPATA18, GNAI2, IL6R, DENND5B, H2BC10, ZNF585A, MAF1, MTRF1, TMEM238L, OTOGL, TIGD2, EFEMP2, IRAK2, ADGRL3,
STT3A, SLC10A1, TMC1, CACNG5, CCS, GRK7, GK5, EXD2, AQR, METTL22, DGCR2, CSRP2, DTNA, SLC47A1, ELMO3, WFDC1, VSTM5, ARHGAP30, UBA52, PARD3, HACD1, SENP1, LPCAT1, AP1G2, CHD5,
TMEM63C, NODAL, TPGS2, USP34, JPT1, DCP1B, GOLGA8A, NAALADL2
